CPC006 PC3 6H-r406-10.0
Homo sapiens, Enrichr library LINCS L1000 Chem Pert

Set type: genes differentially expressed after treatment with a drug or compound
Resource: https://clue.io/

Up-regulated or higher (16):
- ADH5 (alcohol dehydrogenase 5 (class III), chi polypeptide)
- ASPN (asporin)
- CALY (calcyon neuron specific vesicular protein)
- CDK17 (cyclin dependent kinase 17)
- CEBPZ (CCAAT enhancer binding protein zeta)
- DEFB1 (defensin beta 1)
- G3BP2 (G3BP stress granule assembly factor 2)
- IDUA (alpha-L-iduronidase)
- MAPKAPK2 (MAPK activated protein kinase 2)
- MEAK7 (MTOR associated protein MEAK7)
- PGRMC1 (progesterone receptor membrane component 1)
- TCP11L1 (t-complex 11 like 1)
- TG (thyroglobulin)
- TGFB2 (transforming growth factor beta 2)
- ZNF443 (zinc finger protein 443)
- ZNF512B (zinc finger protein 512B)

Down-regulated or lower (37):
- ALDH6A1 (aldehyde dehydrogenase 6 family member A1)
- ANXA11 (annexin A11)
- AP3S2 (adaptor related protein complex 3 subunit sigma 2)
- ARHGAP35 (Rho GTPase activating protein 35)
- ASAP2 (ArfGAP with SH3 domain, ankyrin repeat and PH domain 2)
- BAP1 (BRCA1 associated deubiquitinase 1)
- BIN3 (bridging integrator 3)
- BTN2A2 (butyrophilin subfamily 2 member A2)
- CASP6 (caspase 6)
- CAV1 (caveolin 1)
- CCHCR1 (coiled-coil alpha-helical rod protein 1)
- CDKN2D (cyclin dependent kinase inhibitor 2D)
- CEP83 (centrosomal protein 83)
- CHMP1B (charged multivesicular body protein 1B)
- CLINT1 (clathrin interactor 1)
- CYP2A7 (cytochrome P450 family 2 subfamily A member 7)
- DAP (death associated protein)
- DRAM1 (DNA damage regulated autophagy modulator 1)
- DSG2 (desmoglein 2)
- EDEM3 (ER degradation enhancing alpha-mannosidase like protein 3)
- EZH2 (enhancer of zeste 2 polycomb repressive complex 2 subunit)
- H4C4 (H4 clustered histone 4)
- HLA-DMA (major histocompatibility complex, class II, DM alpha)
- HSF1 (heat shock transcription factor 1)
- JPT2 (Jupiter microtubule associated homolog 2)
- KCND2 (potassium voltage-gated channel subfamily D member 2)
- LINC01565 (long independently transcribed non-coding RNA 1565)
- LPGAT1 (lysophosphatidylglycerol acyltransferase 1)
- MTERF3 (mitochondrial transcription termination factor 3)
- PHKB (phosphorylase kinase regulatory subunit beta)
- PKP3 (plakophilin 3)
- PRCP (prolylcarboxypeptidase)
- RRN3 (RNA polymerase I transcription factor RRN3)
- SH3BP5 (SH3 domain binding protein 5)
- SLC5A6 (solute carrier family 5 member 6)
- SNHG20 (small nucleolar RNA host gene 20)
- TCERG1 (transcription elongation regulator 1)
